# nr2c2 20864514 liver 1yo lof mouse gpl4134 gse21903

Organism: Mus musculus
Source: Enrichr library TF-LOF Expression from GEO
Set type: genes differentially expressed after knockdown, knockout, mutation or overexpression of the named gene
Resource: http://www.ncbi.nlm.nih.gov/geo/

Up-regulated or higher (1157):
Pfkp, Erlin1, Lgi3, Rpl7a, Gas5, Ssx2ip, Cdk5rap1, Palld, Rpl10, Dmbx1, Marveld2, OS06G0570100, OS03G0411000, Atp2a2, Usp15, Tomm20, Tcf20, RRN3P3, Oxld1, E2f1, Zfp523, LOC501052, Ptk2b, C1ORF66, Galnt10,
Dnm1, Pebp1, Serp1, C230096C10RIK, ZNF782, Zfp397, Ube3b, Apbb2, Arhgdig, OS03G0611700, Igsf1, LOC401317, BC088983, Itga5, Igsf11, Pdxk, Hdlbp, Ttll6, Krt16, Mapk7, Rhox4a, Or8g29, Rasa1, KIAA1522, Epha7,
4930519H02Rik, CG1598, Crhbp, Lat, Igsf8, Dcaf1, Cdcp1, Ehd2, Pcna, Lama1, Resp18, Anxa3, Snx3, MCHR2, Grik2, Sel1l3, Cxcr4, Timcc, Eif4a2, Il17rc, Ppp1r12b, Fbxo4, PXO1_109, Mdga2, Baat,
Elmo3, POL, CPS3D, Klf6, Adam17, Prkaca, Adad2, Chchd6, Tmem230, Idi2, Vps11, Rnu5g, FLJ36208, Tinagl1, Pik3c2g, Nagpa, Exoc5, Klhl30, Cthrc1, Npdc1, Bccip, C12ORF23, Igkv4-63, Aprt, Orc5,
Sdhc, Pinx1, Bcor, Taar4, Ica1, Ankrd50, FUT10, Rab11fip4, Mcpt-ps1, Pdia6, Ggh, H2ac12, Psmd8, Aph1b, Fry, Ncoa6, Trnau1ap, Hdgfl3, Daxx, Pank4, Spint2, Mrps15, Bnc2, Ccdc192, Kctd9,
Ulk4, OS05G0391200, Amigo1, Snora28, Uba3, Klf3, Tmem70, 3830408C21Rik, Tff3, Rps15a, Lcn2, Ihh, Svil, Ndufaf5, Rela, Smarcd1, Flywch1, ARGE, P2rx4, Cxxc5, Smn1, Ubn1, Plch1, Azgp1, ZNF562,
Fbxo38, Gtsf1, Zswim6, Lipa, Cisd2, Dnajb5, Chst12, B3GNT1, Pde6g, Tmcc2, Gcc1, C1ORF101, Tyrp1, Pds5a, Tmprss11a, Scarf1, Gfra3, Ptpmt1, Prdx6, Tmod3, Hic1, ZNF80, LOC401002, Gata1, Antkmt,
Dnaja3, Rbm12, Arhgef17, Mycbpap, Pcdh15, Yipf3, Cyfip1, Slc19a3, Gdi1, Cenph, Pex16, Dhrs9, Dnajc14, Cdc25b, Epcam, Ctnna1, Actn3, Entpd5, Cept1, Sncg, Cacna1d, Or52b3, LILRA1, Surf6, Or4l15,
Gsto1, Esyt2, Ergic2, Or51l1, Spire1, Megf10, Mpp7, Tfec, Eml1, Crhr2, CG15067, Hnrnpa3, C18ORF21, Mcmbp, Grid1, Bcap31, Ppid, Plac1, Hmga2, Plekhb2, Marcks, Rhbdd1, D18Ertd734e, Flt4, Chia1,
OLR23, Igf2, Plxnb1, Cntrl, Sh3pxd2b, Mpv17l2, Mki67, Cep44, Map3k11, Ap1b1, Scoc, SNORD10, Mideas, Adh4, Ccl5, Kcnj15, ATAD3B, Sh2b1, Cisd1, St6gal2, Traf1, Idi1, Mdfic, Pafah1b1, BC053393,
Hsp90b1, Mgst3, Hoxd4, Pkdcc, Tagln3, Shpk, Chaf1b, Mmp25, OLR1463, SSL0312, Ciao2b, Zfp354b, 1700031F05Rik, Coq8b, Gnb5, 4930442J19Rik, Dnaja1, Ss18, Erich3, Ccdc40, Smo, Il1a, 4933414I15Rik, Gria4, Ndfip2,
Dpm2, Mcm4, Got2, Slc36a1, Ercc6l2, Tm4sf19, LP_1738, PP2C1, Zbtb8os, Slc18a1, HSP68, Esrrb, Zfp119b, Rrh, Cd4, Smarcal1, Ndufa8, Zfp36l2, Copg1, C76336, Neo1, Alkbh4, Ddc, OS01G0117600, OS09G0452900,
Fam107a, Sestd1, Rai1, Dffa, Fkbp15, Fbxo25, 4921524J17Rik, Or6c211, Abcc10, Vps13b, Steap4, Cr1l, Ebag9, Slc66a3, Bclaf1, Pot1b, Ndufaf4, Rabgef1, Cenpe, Ldlrad4, Rab3d, Med20, Il1rap, OS05G0357800, Spz1,
Rsad2, Tnfrsf14, C1ORF105, Sesn3, Drg1, Sema4c, Usp25, Aoc3, ZNF645, Lig1, Gpsm3, Atp1b2, Ms4a1, Ltb4r2, Ube2d3, Tlcd3a, Slc12a7, Gbx2, Arhgap8, Hnrnpr, Nrxn1, Sqor, Slc40a1, Bcl7c, Vmn1r80,
Rps8, Dock4, Gpat2, Smad1, Chid1, Pole4, Lpar3, Scrt2, Cbx5, Hps3, Acsm3, Gm36856, IXR1, LOC100132014, Mtmr6, Itpa, LOC729519, Sgms1, LOC100043089, Sirt3, Tada1, Mterf1a, DNAPTP3, Agr2, Rnf5,
Slc24a1, Tmem68, Pgrmc2, Prok2, Bmp2k, F2r, C7ORF27, Tlr4, Nicol1, DAK1A, Rpl5, Aco2, Nat2, ZNF404, Wnt8a, Card11, CCDC148-AS1, Ttc13, Eps15, Dgat1, Zfp329, Uqcc2, Shisa5, Ak3, Pold3,
Tigar, Apmap, Nme1-nme2, Cdt1, C14ORF145, Smurf2, Axin2, Tmem185a, Mcl1, Rpl15, 2900027M19Rik, Galnt3, Lmnb2, Rbbp8, Abhd8, MSN4, Sack1d, TTC31, Tgfbi, ALG1_PREDICTED, Phospho1, 4930553P18Rik, 6030487A22Rik, Nolc1, A230055J12RIK,
Kazn, Meis2, Lsr, Prh1, Foxa1, LOC284561, Tmtc4, D630045J12Rik, Col2a1, Dmtf1, Cyp46a1, Vmn2r1, OS03G0439000, Zfp592, CELP, B4galnt1, Tsg101, Atp13a4, Inpp4b, Ifi204, Gpaa1, Ptch1, Gpsm1, Nup50, Rab11a,
Cyp2c70, Atp6v1b2, KIAA1843, Or2aj6, C1galt1c1, RGD1563441, Man1a, Cdh1, Smarcc1, Hand1, LOC311352, Nr3c1, Csnk1e, Rpl3l, Scgb1a1, Dnm2, Efcab6, Tmcc3, Pts, SSX2, Nos2, PRG4_PREDICTED, AMTB, Gk, CG9451,
Slc7a3, OS04G0244400, Grin2a, Dhx57, Col27a1, RGD1306324, OS05G0480200, Smim7, Pde7a, Myoz2, YIG1, CYORF15B, Marveld3, Hhex, MNN11, C14ORF183, ZNF626, Ankib1, Fam13c, KIAA1147, Ripk4, Ppl, Scn9a, Hgf, FIMZ,
B3gat2, Gramd4, Taf4b, Akap8l, Ndrg2, Cerk, Adcy2, Thumpd2, Tirap, Rit1, C8g, OS10G0534600, Cyp27b1, Mrpl57, Fra10ac1, Parg, METF, Tbl2, Chd6, Ubxn1, Fbxo34, Adam22, Lrrtm3, Gapdh, Jam3,
Dcc, LOC729716, Cct5, Hexim1, Chka, Wt1, Foxn3, Skic3, AHP1, Dgcr8, Pan3, Mxd4, Slc24a3, CG13737, Vmn1r234, Mxd1, Baz1b, SLK19, Dapk1, Hif1a, Chd7, Eml2, Arhgef2, Slc2a9, Ubp1,
OS05G0468500, Cyp3a16, Srf, Fcgr2b, Cracdl, Cpz, Map4k2, Gabra3, CG2663, Cpn1, Hipk1, LOC285359, Naa16, Rptor, Map1b, Rnf7, Prkca, Setd4, DSCR8, Suds3, Tbx2, GLYATL2, Acot7, Cd200r3, Abcd1,
Ddx59, Mrpl17, Fzd9, Supt16, Gpd1, Rnase4, UNGP2, Trmt10c, Ceacam19, Ahi1, Pea15a, Hba-a2, Snapc5, FKSG29, Abca14, Stip1, Slc44a2, Maml2, Fnbp1, Foxe1, Tnfrsf19, Nudt19, Phka1, Tmed8, Aldoa,
Srrm3, Ccnd2, Fcrla, Nr3c2, LOC388210, Cbs, KIAA0182, Prr7, Mast1, Ndc1, Bltp3b, Smarca1, Tcea3, Dynlt5, F2rl2, Nmnat1, Zfp57, Mapk8ip3, Prrc2c, Eml5, Ntsr2, Ap1m2, Aldh16a1, OS07G0645300, Rer1,
Stx6, Clcn5, Hsbp1, Guk1, Vangl1, Ppp2cb, Mcu, Ska1, Erc1, ZNF649, Ints13, Dhrsx, Elp3, Epm2aip1, Zfr, Rspo3, Mbtd1, C1ra, Rragd, B9d1os, Pus1, CUL-5, Mctp1, Vil1, Pawr,
Elavl1, DHRS4L2, D5Ertd579e, Mcts2, Srsf5, Tango2, Cd3g, Traf6, Zbtb8a, Cav2, Pde2a, Trub2, Grpel2, Ado, Tollip, Larp1b, 1600017P15Rik, Adgrv1, Pax8, Tmem116, Coro1b, Cyp2c29, PSVS2GP2, Dennd2a, Apol9a,
Anks1b, Srcin1, Exo5, Sall4, Krt86, Nup214, Ccdc126, Slc6a6, Tspan14, Gimap6, Nit1, Slc22a29, Tnip2, Anapc15, Il15, Thap4, Rtn4, Tnfaip8l2, Jdp2, Slc15a1, Bhmt, P2rx2, Tufm, TP53TG5, BC020535,
Rae1, Wbp11, OS02G0259100, Lamb3, ZNF324, Eif5a, Prkd3, Ier2, Tagln, Wasf2, Speg, Cdk7, Tbc1d20, Ttc9, Capg, Camsap1, Ezr, St3gal5, Tax1bp1, Cpvl, Lrrc74b, AN9339.2, Map3k13, Nox3, Creb3,
Cdyl2, CG11630, Psmb5, HYCI, Sntb2, Msr1, Rab43, Unc5a, Klc3, Chchd1, Rnf146, Slc4a9, Pip5k1c, Gpi1, CG12288, Orc3, Jun, Ppp2r5a, YPT6, Puf60, Hnrnpa1, Lin7b, LP_3392, Enpp6, Tmem242,
Aco1, Fblim1, Kif15, Ppp1r9b, DHC36C, AI450326, Prss42, Kcnab1, Uox, Leng8, Gfpt2, Mrpl16, Rpl32, S1pr3, Nfatc1, Slc10a2, OS05G0475400, Camsap2, Ccpg1, Asb8, Axin1, Fignl1, Epb41l3, Ttf1, LOC619378,
SPIRE1_PREDICTED, Xcl1, C10ORF57, LP_2680, CGMMVGP1, Gtse1, Tmlhe, Anxa7, CG5867, OS01G0653800, FTL, CG9140, Fcer1a, Nob1, OS06G0220800, Fbln1, Acss2, Wdhd1, Cdk6, Ythdf3, Elk3, Duox1, Il22, Crisp1, Pdcd1,
B230119M05Rik, Ammecr1l, CYP2B6, CG1951, Hikeshi, Trbv13-2, Hmbs, Tacr2, RGD1309995, Smim15, Tead1, Scamp1, Col6a2, Ibtk, SLC22A11, Ash1l, Ngb, Pura, Shprh, PLL, Serinc2, Slc7a15, Ppp4r3a, Fgf10, Atp8a1,
Birc7, Rbm25, Xpo6, Nptn, Mbnl2, Itga2, Dnajc28, Rps9, Wdr75, Rab30, Sigmar1, Sf3b1, Zdhhc2, Gse1, Strn4, Serpina3n, Tctn2, PLEKHM1P, UNQ1940, Rsph9, Slc15a3, Tram2, Ift54, Npvf, LOC388882,
C030011G24Rik, Tcl1b5, Sh3kbp1, Arsj, Ndufs2, Rpl4, Ndufaf7, OS01G0949200, Or10s1, Trim61, Mrfap1, Dazap2, Bcar3, Defa5, COL21A1, LACM, Slc22a13, Atp6v0d1, Snx24, Catsperz, Mbp, Cd53, Ech1, Fam107b, Pisd,
Usp1, Pou3f3, Mpp2, OS03G0810600, RGD1305089, TRPT1_PREDICTED, ZNF880, Uggt1, Kank1, Prr14, Cdc14b, Pmpcb, Nsa2, Celf5, Trib2, C14ORF132, Dnajc7, Dgkb, Mark2, Tgfb3, EMBP1, LOC100287482, Clic6, Kctd2, Ssh3,
Lce1a2, Cstdc1, Lamtor1, MGC114529, Pde9a, Rnaseh2c, Acadsb, Tnik, Rnf207, Dnaja2, 4930447C04Rik, Rttn, Slc7a8, Zfp961, Ric8b, Or8b46, Sh3bp5l, BTN2A3, Mapk1, Ktn1, B430316J06Rik, Rbm33, SSR1499, Gcat, Snrnp200,
Sytl4, Grik1, Ppt1, Gsr, UGPE, Phpt1, 5033423O07Rik, Igkv1-122, Xrcc3, Nr2f6, Shank3, LP_1439, Vdac3, Klhl42, Phf14, NAB3, Acox2, Spata24, Scaper, Pla2g12a, Gorab, Tpd52, Tgfbr2, Mafk, Maip1,
Lrp11, Rassf4, Insr, Evc, Map4k4, Rock1, Ldlr, Ptpn1, Lims1, Eef1d, Avp, Ranbp9, Ahcyl1, Timm50, Qsox1, Tpst1, Msl1, Arl4d, Mrpl1, Tnrc6b, Cyp2c40, Klhdc10, Ppp2r2c, Lrp10, Ifngr1,
Egfr, Sall3, Dock1, Sec14l1, Msantd2, Tamalin, Nop58, Pi4k2b, Slc15a2, Zmiz2, Timd2, Ccm2, AI837181, Nrp1, Rps28, Tmem41b, Rpn2, Map3k20, Rtkn, Me1, Akap12, Igh-VX24, Mzt1, Ighv3-5, Ppargc1a,
Fgf16, LOC295528, Crebbp, Loricrin, Gstk1, C19ORF12, Ppp1r15a, POLO, Cuzd1, Kpna6, Zfyve26, Fyttd1, Vwa3a, Ttc3, Trappc1, Tacstd2, Cplx1, Hoxa1, CG6694, Rnase2a, Retsat, Srgap3, Pnma8b, CG8010, METC2,
Fn1, Col11a2, Brwd1, Exoc6b, MLL2, Arc, Nup155, C9ORF97, FCGR1A, Kng1, Rbm27, Zmym4, Aamdc, Ms4a4b, Rpl8, 1700030C10Rik, Sftpb, Srl, Cnga1, Dpysl4, Rab12, Hmox2, Arhgap10, Arhgap21, Mmp12, Ctnnal1,
Hapln3, Ptprn, Spata2l, Id4, Fbxo11, Galt, Pih1d2, Slurp1, Gpm6b, Pdap1, Tspan2, CG12184, Spocd1, Pabpc2, Tpr, Mocs1, Ppp3cc, Pck2, Ip6k1, Dok4, Pcnt, C78763, Lancl2, Nsg2, Cep97,
Mtus1, OS12G0614000, Ppm1b, Eif4b, Krt27, Zmym1, LOC399753, Stpg1, Elmod1, Serpinb2, ZNF814, Coro7, Snap25, Ticrr, Kctd5, Trp53i11, Brap, Emc1, Mcf2l, Gtf3c6, Auts2, Fubp1, Glul, Ctrc, Ybx3,
Snx6, Tmx1, Defb11, Arpc5, Carhsp1, RGD1561106, Gm5331, Rnf24, Pvt1, 2010110K18Rik, Ifna14, Ttf2, Capstert, LOC440888, Armcx4, Oga, A830080H07Rik, Fam170b, Uqcr11, CYP3A7, Slc35e3, Hspb3, Myo15a, C10ORF47, Fgd6,
Yipf5, Msx3, AA536658, Copa, Hpgd, Scarna3b, Sack1a, Ski, Sav1, Rab7b, Btbd1, Spice1, Pbrm1, Urm1, Eya1, Cyb5r1, Nudcd2, Fntb, Pdpn, CG7730, Dct, C12ORF62, Bbs9, Tmem190, Gjd3,
TAMVSRNA1GP1, TMEM84, Fam24a, Pbxip1, Abcc2, CG11509

Down-regulated or lower (398):
1110003F10Rik, 4930455B14Rik, 4933425B07Rik, 9130227L01Rik, A530083M17Rik, Aadat, Abcb10, Abcd3, Acaa1a, Acot11, Acot13, Actb, Adcy1, Adgrg3, ADH1B, Adm2, Afg3l2, Agtr2, Aifm2, Ak3, Aldh3a2, Alox15, Ambp, Amdhd1, Amhr2,
Amot, Amotl1, Anks3, Anxa8, Ap1ar, Apc2, Apmap, Arhgap12, Arl6, Armc7, Arpc1a, Atp13a1, Atp8b3, AU023006, Avpr1a, AW146299, B130020M22RIK, Bacc1, BC003331, Bclaf1, Bhlhb9, Bltp3a, Bmx, Bod1, Bod1l,
Bop1, Bri3bp, Btbd10, C11ORF24, C14ORF178, C17ORF58, C1ORF115, C1qtnf4, C20ORF194, C230011H18Rik, Calml4, Camsap2, Casp1, Cbl, Ccdc28a, Ccdc71, Ccdc93, Ccnb1, Ccs, Cdc27, Cfl1, Cfl2, CG30284, CG5355, Cgn,
Chgb, Chrd, Chuk, Cimip2c, Ckb, Clec2l, CML3, Cnnm1, Cnpy3, Cnst, Col1a1, Col5a3, Col6a5, Cops7a, Cox6b2, Cpap, Cpq, Crkl, Crtam, Cul9, Cyp2a5, Dcp1a, Dctn4, Ddx50, Dennd10,
Deptor, Dgat1, Dhrs3, Dnajc24, Dstyk, Dyrk3, E2f1, E4f1, Ecm1, Edf1, Eif2ak4, Eif4a1, Eif4e2, Eif4ebp2, Elob, Emc3, Entpd2, Eps8l1, Erbb2, Ercc5, Ermp1, Esrrb, Etv3, Exosc8, FAM21C,
Fancc, Fblim1, Fbn1, Fbxl14, fh, FLJ42117, Folh1, Gapdh, Gemin4, Ghdc, Ghr, Git2, Glb1l, Gldc, Gm9798, Gprin3, Gpx5, Grid2ip, Grin3b, Grk3, Gstp1, Gtf3c6, H2az1, H2bc1, Hadh,
Hamp2, Hcfc1r1, Hcrt, HLA-DQA2, Hnrnpu, Hpd, Hprt1, Hsf2, Hspbp1, Htra1, Dap, Ier3, Ifi27l2b, Ifit2, Ifnar1, Igflr1, Il10, Il17rd, Insl6, Ints1, Ipp, Irf2, Isy1, Itgb2, Jrk,
Kdelr3, Kif5c, Kmo, Kpna1, Krt75, Lcmt1, Lef1, Leprotl1, Lfng, Lhfpl2, Lifr, Lingo1, LOC100129138, LOC100362849, LOC100505870, LOC145678, LOC202025, LOC287004, LOC312678, LOC363188, LOC381508, LOC503519, LOC729421, Lox, Loxl2,
LP_0946, LP_2265, LP_2360, Lrrc39, Lrrc52, Macrod1, Mageb3, Mageb5, Gck, Masp1, Mbd6, Meox2, Hgf, Mettl16, MGC99813, Micu2, Miga2, Mlh1, Mnd1, Mogat1, Pfn2, Mre11a, Mrpl52, Mrtfa, Ms4a7,
Msantd4, Mtmr9, Mtnr1b, Mxra7, Mycn, Myf6, Myl4, Mynn, Naxd, Ndufs8, Nelfa, Nfatc2ip, Nfkb2, Nipa1, Nle1, Nnt, Npy4r, Nr1d2, Nsun2, Nt5e, Ntrk1, Nup107, Nup205, Nup88, OBDVGP2,
OLR337, OLR344, OLR654, Or12d17, OR1L3, Or4a39, Or56b1, OS02G0539200, OS03G0136900, OS07G0647500, OS08G0517200, OS10G0375700, OS10G0415800, OS12G0173400, Pak2, Parvg, Pax9, Pbx3, Pde4d, Phgdh, Phkb, Pik3r3, Pimreg, Pitpnc1, Plcd1,
Plin2, Plpp2, Pmpcb, Porcn, Pparg, Ppl, PRB4, Prdm1, Prima1, Prkcsh, Prpsap2, Prrc1, Try4, Psat1, Psenen, Psmb9, Psmd6, Psmf1, Ptpn6, Ptprh, Ptx3, Ranbp3, Rapgef2, Rapgef5, RBMY1A1,
RGD1311037, RGD1559552_PREDICTED, RGD1560991_PREDICTED, Romo1, Rpe65, Rpl39, Rpl39l, Rps6ka2, Rxrg, Sack1f, Sacs, Satb2, Saxo2, Sco2, Scrib, Sec22b, Sec24b, Sec24c, Sfrp4, Sfxn5, Sh3gl2, Sh3gl3, Sinhcaf, Sirt2, Slc46a1,
Slc6a17, Slc7a13, SLL2007, Smad9, Snora62, Snrpe, Sox18, Spaca1, Spry4, Srd5a2, Srebf1, Srl, Srsf1, Stx1a, Stx5a, Sulf2, Swap70, Tango6, Tbc1d10a, Tbl2, Tbx5, Tcrb, Tecta, Tectb, Tefm,
Tex101, Tex56, Tgfb1, Tgfb3, Tgif1, Thap2, Thoc5, Tln2, Tm9sf4, Tmem98, Tnfrsf11b, Tnfrsf13c, Tox3, Tpm1, Tpm2, Trib1, Trpc4ap, Trpc7, Twist1, Txn1, Txndc17, Tyw5, Ube2q2, Uba52, Ubox5,
Ubxn1, Ubxn10, Vegfb, Vmn2r10, Vnn3, Vps35, Vstm5, Vwa5a, Wdr45b, Xpo4, YFJI, Ywhae, Zc3h7a, Zdhhc3, Zfp217, Zfp593, Zfp641, Zfp647, Zkscan4, ZNF343, ZNF644, ZNF862, Zswim2

Study: GSE21903
